Set: Temsirolimus_NCI-H661
Species: Homo sapiens
Database: Harmonizome dataset Tahoe Therapeutics Tahoe 100M Perturbation Atlas
Description: Temsirolimus perturbation in NCI-H661 cell line (Tahoe Therapeutics)
Set type: drug perturbation
Association: gene-drug perturbation associations by differential expression of gene following drug perturbation
Measurement: gene expression by RNA-seq

Increased expression (100):
- PARD3B (par-3 family cell polarity regulator beta)
- CDH10 (cadherin 10)
- MACF1 (microtubule actin crosslinking factor 1)
- ADGRV1 (adhesion G protein-coupled receptor V1)
- FNDC3B (fibronectin type III domain containing 3B)
- HS3ST5 (heparan sulfate-glucosamine 3-sulfotransferase 5)
- NHSL1 (NHS like 1)
- BRWD1 (bromodomain and WD repeat domain containing 1)
- HIVEP2 (HIVEP zinc finger 2)
- JMJD1C (jumonji domain containing 1C)
- ERC1 (ELKS/RAB6-interacting/CAST family member 1)
- PRR16 (proline rich 16)
- MAML2 (mastermind like transcriptional coactivator 2)
- MMAB (metabolism of cobalamin associated B)
- ARID1B (AT-rich interaction domain 1B)
- HEATR5B (HEAT repeat containing 5B)
- SMG7 (SMG7 nonsense mediated mRNA decay factor)
- MTCL1 (microtubule crosslinking factor 1)
- CHD7 (chromodomain helicase DNA binding protein 7)
- LMO7 (LIM domain 7)
- AKAP9 (A-kinase anchoring protein 9)
- DYNC2H1 (dynein cytoplasmic 2 heavy chain 1)
- CRIM1 (cysteine rich transmembrane BMP regulator 1)
- DYNC1H1 (dynein cytoplasmic 1 heavy chain 1)
- TCF12 (transcription factor 12)
- FBXL17 (F-box and leucine rich repeat protein 17)
- UBR5 (ubiquitin protein ligase E3 component n-recognin 5)
- GRB10 (growth factor receptor bound protein 10)
- SSH2 (slingshot protein phosphatase 2)
- MSI2 (musashi RNA binding protein 2)
- TAS2R14 (taste 2 receptor member 14)
- FN1 (fibronectin 1)
- BIRC6 (baculoviral IAP repeat containing 6)
- SREBF2 (sterol regulatory element binding transcription factor 2)
- PITPNC1 (phosphatidylinositol transfer protein cytoplasmic 1)
- RALGAPA1 (Ral GTPase activating protein catalytic subunit alpha 1)
- SLC44A5 (solute carrier family 44 member 5)
- ZBTB20 (zinc finger and BTB domain containing 20)
- MED13 (mediator complex subunit 13)
- RTTN (rotatin)
- PDE4D (phosphodiesterase 4D)
- KDM4B (lysine demethylase 4B)
- TBL1XR1 (TBL1X/Y related 1)
- NTM (neurotrimin)
- SBF2 (SET binding factor 2)
- AGPS (alkylglycerone phosphate synthase)
- FNBP1L (formin binding protein 1 like)
- RBM33 (RNA binding motif protein 33)
- HNRNPA1 (heterogeneous nuclear ribonucleoprotein A1)
- NEK7 (NIMA related kinase 7)
- TNKS2 (tankyrase 2)
- EXT1 (exostosin glycosyltransferase 1)
- EGFR (epidermal growth factor receptor)
- NPAS2 (neuronal PAS domain protein 2)
- CRISPLD1 (cysteine rich secretory protein LCCL domain containing 1)
- ITPR2 (inositol 1,4,5-trisphosphate receptor type 2)
- ARFGEF1 (ARF guanine nucleotide exchange factor 1)
- CD55 (CD55 molecule (Cromer blood group))
- AARS1 (alanyl-tRNA synthetase 1)
- PPP3CA (protein phosphatase 3 catalytic subunit alpha)
- SMAD2 (SMAD family member 2)
- DENND5A (DENN domain containing 5A)
- ARID2 (AT-rich interaction domain 2)
- SMG6 (SMG6 nonsense mediated mRNA decay factor)
- EFNB2 (ephrin B2)
- IARS1 (isoleucyl-tRNA synthetase 1)
- CTBP2 (C-terminal binding protein 2)
- CHST11 (carbohydrate sulfotransferase 11)
- DSCAM (DS cell adhesion molecule)
- ERO1A (endoplasmic reticulum oxidoreductase 1 alpha)
- RALGAPA2 (Ral GTPase activating protein catalytic subunit alpha 2)
- MBNL2 (muscleblind like splicing regulator 2)
- ATP2B1 (ATPase plasma membrane Ca2+ transporting 1)
- CTNNA3 (catenin alpha 3)
- NEDD4L (NEDD4 like E3 ubiquitin protein ligase)
- PLEKHG4B (pleckstrin homology and RhoGEF domain containing G4B)
- RAB28 (RAB28, member RAS oncogene family)
- NKD1 (NKD inhibitor of Wnt signaling pathway 1)
- YEATS2 (YEATS domain containing 2)
- NCOA2 (nuclear receptor coactivator 2)
- GPRC5A (G protein-coupled receptor class C group 5 member A)
- GBE1 (1,4-alpha-glucan branching enzyme 1)
- PDE10A (phosphodiesterase 10A)
- BBX (BBX high mobility group box domain containing)
- FMNL2 (formin like 2)
- SPRED1 (sprouty related EVH1 domain containing 1)
- RHBDD1 (rhomboid domain containing 1)
- ARHGAP26 (Rho GTPase activating protein 26)
- EIF4G3 (eukaryotic translation initiation factor 4 gamma 3)
- MAP4K4 (mitogen-activated protein kinase kinase kinase kinase 4)
- MICU1 (mitochondrial calcium uptake 1)
- OSBPL10 (oxysterol binding protein like 10)
- SMC5 (structural maintenance of chromosomes 5)
- CEMIP (cell migration inducing hyaluronidase 1)
- COPA (coat protein complex I subunit alpha)
- SLC30A8 (solute carrier family 30 member 8)
- HERC4 (HECT and RLD domain containing E3 ubiquitin protein ligase 4)
- FRMD5 (FERM domain containing 5)
- FILIP1 (filamin A interacting protein 1)
- PPP3R1 (protein phosphatase 3 regulatory subunit B, alpha)

Decreased expression (100):
- VIM (vimentin)
- HSPA5 (heat shock protein family A (Hsp70) member 5)
- PTMA (prothymosin alpha)
- HSP90B1 (heat shock protein 90 beta family member 1)
- HSP90AB1 (heat shock protein 90 alpha family class B member 1)
- TMSB10 (thymosin beta 10)
- PEG10 (paternally expressed 10)
- HSPD1 (heat shock protein family D (Hsp60) member 1)
- PABPC1 (poly(A) binding protein cytoplasmic 1)
- RPS16 (ribosomal protein S16)
- GPC3 (glypican 3)
- ARL6IP1 (ARL6 interacting reticulophagy regulator 1)
- TOP2A (DNA topoisomerase II alpha)
- RPS6 (ribosomal protein S6)
- COL3A1 (collagen type III alpha 1 chain)
- NAP1L1 (nucleosome assembly protein 1 like 1)
- CADM2 (cell adhesion molecule 2)
- GAPDH (glyceraldehyde-3-phosphate dehydrogenase)
- ADGRL2 (adhesion G protein-coupled receptor L2)
- MRPS30 (mitochondrial ribosomal protein S30)
- COL11A1 (collagen type XI alpha 1 chain)
- MKI67 (marker of proliferation Ki-67)
- NUCKS1 (nuclear casein kinase and cyclin dependent kinase substrate 1)
- CENPF (centromere protein F)
- ACTG1 (actin gamma 1)
- RPL23 (ribosomal protein L23)
- TMSB4X (thymosin beta 4 X-linked)
- RAD21 (RAD21 cohesin complex component)
- GNAS (GNAS complex locus)
- TPT1 (tumor protein, translationally-controlled 1)
- SEMA3A (semaphorin 3A)
- ANKRD33B (ankyrin repeat domain 33B)
- RAI1 (retinoic acid induced 1)
- RPLP1 (ribosomal protein lateral stalk subunit P1)
- HNRNPU (heterogeneous nuclear ribonucleoprotein U)
- RPL12 (ribosomal protein L12)
- RPS12 (ribosomal protein S12)
- HSP90AA1 (heat shock protein 90 alpha family class A member 1)
- ENO1 (enolase 1)
- RPL35A (ribosomal protein L35a)
- RPS8 (ribosomal protein S8)
- RPS19 (ribosomal protein S19)
- HNRNPA2B1 (heterogeneous nuclear ribonucleoprotein A2/B1)
- DEK (DEK proto-oncogene)
- SNX6 (sorting nexin 6)
- RPL11 (ribosomal protein L11)
- RPL19 (ribosomal protein L19)
- PRPF40A (pre-mRNA processing factor 40A)
- NR2F1 (nuclear receptor subfamily 2 group F member 1)
- RPL37 (ribosomal protein L37)
- RPS3 (ribosomal protein S3)
- EMP1 (epithelial membrane protein 1)
- CSDE1 (cold shock domain containing E1)
- RSL1D1 (ribosomal L1 domain containing 1)
- YWHAE (tyrosine 3-monooxygenase/tryptophan 5-monooxygenase activation protein epsilon)
- B2M (beta-2-microglobulin)
- RPL26 (ribosomal protein L26)
- YBX1 (Y-box binding protein 1)
- TPX2 (TPX2 microtubule nucleation factor)
- PRRC2C (proline rich coiled-coil 2C)
- RDX (radixin)
- ZFAND3 (zinc finger AN1-type containing 3)
- KPNB1 (karyopherin subunit beta 1)
- KIF4A (kinesin family member 4A)
- LHFPL6 (LHFPL tetraspan subfamily member 6)
- G2E3 (G2/M-phase specific E3 ubiquitin protein ligase)
- ENAH (ENAH actin regulator)
- CALR (calreticulin)
- MYL12B (myosin light chain 12B)
- RPS27A (ribosomal protein S27a)
- RACK1 (receptor for activated C kinase 1)
- DST (dystonin)
- HMGB2 (high mobility group box 2)
- EIF1 (eukaryotic translation initiation factor 1)
- CKAP2 (cytoskeleton associated protein 2)
- RPL36A (ribosomal protein L36a)
- TPR (translocated promoter region, nuclear basket protein)
- PCLO (piccolo presynaptic cytomatrix protein)
- ATP5F1B (ATP synthase F1 subunit beta)
- TENM3 (teneurin transmembrane protein 3)
- ROBO1 (roundabout guidance receptor 1)
- NACA (nascent polypeptide associated complex subunit alpha)
- SMC4 (structural maintenance of chromosomes 4)
- NCOR1 (nuclear receptor corepressor 1)
- HMGB1 (high mobility group box 1)
- HMGA1 (high mobility group AT-hook 1)
- RPL5 (ribosomal protein L5)
- LDHA (lactate dehydrogenase A)
- SRP54 (signal recognition particle 54)
- YWHAB (tyrosine 3-monooxygenase/tryptophan 5-monooxygenase activation protein beta)
- RPL31 (ribosomal protein L31)
- YWHAZ (tyrosine 3-monooxygenase/tryptophan 5-monooxygenase activation protein zeta)
- IRF2BP2 (interferon regulatory factor 2 binding protein 2)
- PGK1 (phosphoglycerate kinase 1)
- PPP1R12A (protein phosphatase 1 regulatory subunit 12A)
- RPLP2 (ribosomal protein lateral stalk subunit P2)
- CENPE (centromere protein E)
- H1-0 (H1.0 linker histone)
- SAMD4B (sterile alpha motif domain containing 4B)
- POLR2A (RNA polymerase II subunit A)
